# Benproperine (phosphate)_A-427

Organism: Homo sapiens
Source: Harmonizome dataset Tahoe Therapeutics Tahoe 100M Perturbation Atlas
Set type: drug perturbation
Association: gene-drug perturbation associations by differential expression of gene following drug perturbation
Measurement: gene expression by RNA-seq

Benproperine (phosphate) perturbation in A-427 cell line (Tahoe Therapeutics)

Increased expression (100):
NEK7, ERRFI1, ERBB4, CELF2, UAP1, ADGRG6, TENM3, GASK1B, ETNK1, BIRC2, CRISPLD1, EGLN1, PPP2R2A, THOC1, CLDN1, OXR1, CXADR, ECT2, PTBP3, PDGFC, NCKAP1, CEP95, DCBLD2, WDR43, ZNF217,
NUP153, ITGB1, USP24, LMO7, GNAI1, TIGAR, BIRC3, ZNF519, SP3, CDK17, DHX15, FAR1, GMDS, RNF145, QKI, APBB2, IL6ST, KPNA4, AHCTF1, MED21, AHR, EDN1, OLR1, HEATR1, TMEM167A,
CARD16, FBXL4, TEAD1, DNAJC13, RICTOR, PARD6B, XPO1, LRRC8C, SERINC1, BRWD3, ARFGEF1, ARL5B, MAPK8, NR1D2, CAND1, CD46, KIF3A, ILKAP, SOCS5, VGLL4, NAMPT, PALS2, MAP3K4, ADAM17, DTL,
NDUFV2, PDE4B, CDYL, UCK2, TNPO1, PAWR, SLC49A4, ANKUB1, PRKAA1, MATR3, CHD7, DDHD1, KPNA1, CASC3, CCNL1, PTPN12, PLK2, OCLN, FAM76B, SNX13, IPO5, PLCXD2, GMPS, RPS7, SLC25A21

Decreased expression (100):
- VIM (vimentin)
- GAPDH (glyceraldehyde-3-phosphate dehydrogenase)
- TMSB10 (thymosin beta 10)
- AREG (amphiregulin)
- SCD (stearoyl-CoA desaturase)
- HSP90AB1 (heat shock protein 90 alpha family class B member 1)
- PTMA (prothymosin alpha)
- ACTG1 (actin gamma 1)
- SEMA3A (semaphorin 3A)
- HSP90B1 (heat shock protein 90 beta family member 1)
- HSP90AA1 (heat shock protein 90 alpha family class A member 1)
- RPS27A (ribosomal protein S27a)
- FTL (ferritin light chain)
- RAB7A (RAB7A, member RAS oncogene family)
- MMP12 (matrix metallopeptidase 12)
- NAP1L1 (nucleosome assembly protein 1 like 1)
- UBC (ubiquitin C)
- HMGA2 (high mobility group AT-hook 2)
- RPS8 (ribosomal protein S8)
- ANXA1 (annexin A1)
- EHBP1 (EH domain binding protein 1)
- ERO1A (endoplasmic reticulum oxidoreductase 1 alpha)
- JMJD1C (jumonji domain containing 1C)
- ANKRD12 (ankyrin repeat domain 12)
- EGR1 (early growth response 1)
- TPT1 (tumor protein, translationally-controlled 1)
- CALR (calreticulin)
- USP34 (ubiquitin specific peptidase 34)
- HSPA9 (heat shock protein family A (Hsp70) member 9)
- VMP1 (vacuole membrane protein 1)
- ENO1 (enolase 1)
- P4HB (prolyl 4-hydroxylase subunit beta)
- EEF2 (eukaryotic translation elongation factor 2)
- RPS3 (ribosomal protein S3)
- PITPNC1 (phosphatidylinositol transfer protein cytoplasmic 1)
- RPS12 (ribosomal protein S12)
- RPS6 (ribosomal protein S6)
- RPL19 (ribosomal protein L19)
- ASPH (aspartate beta-hydroxylase)
- IGF2BP3 (insulin like growth factor 2 mRNA binding protein 3)
- RPL37A (ribosomal protein L37a)
- TUBA1B (tubulin alpha 1b)
- TPI1 (triosephosphate isomerase 1)
- MYL12A (myosin light chain 12A)
- SMC4 (structural maintenance of chromosomes 4)
- RPL23 (ribosomal protein L23)
- CANX (calnexin)
- PTGES3 (prostaglandin E synthase 3)
- AKAP12 (A-kinase anchoring protein 12)
- NHSL1 (NHS like 1)
- MYL12B (myosin light chain 12B)
- RPLP2 (ribosomal protein lateral stalk subunit P2)
- TPM4 (tropomyosin 4)
- AHNAK (AHNAK nucleoprotein)
- ERC1 (ELKS/RAB6-interacting/CAST family member 1)
- PABPC1 (poly(A) binding protein cytoplasmic 1)
- TAS2R14 (taste 2 receptor member 14)
- S100A6 (S100 calcium binding protein A6)
- RPL35A (ribosomal protein L35a)
- HSPB1 (heat shock protein family B (small) member 1)
- RPS13 (ribosomal protein S13)
- SLC38A1 (solute carrier family 38 member 1)
- RPS29 (ribosomal protein S29)
- RPLP1 (ribosomal protein lateral stalk subunit P1)
- PFN1 (profilin 1)
- RPS19 (ribosomal protein S19)
- EIF1 (eukaryotic translation initiation factor 1)
- BPTF (bromodomain PHD finger transcription factor)
- HSPA5 (heat shock protein family A (Hsp70) member 5)
- KPNB1 (karyopherin subunit beta 1)
- MKI67 (marker of proliferation Ki-67)
- NLGN1 (neuroligin 1)
- RPL8 (ribosomal protein L8)
- ADIPOR2 (adiponectin receptor 2)
- ZNF638 (zinc finger protein 638)
- SMURF2 (SMAD specific E3 ubiquitin protein ligase 2)
- SLC7A11 (solute carrier family 7 member 11)
- RRM2 (ribonucleotide reductase regulatory subunit M2)
- GNAS (GNAS complex locus)
- SERPINB2 (serpin family B member 2)
- NUCKS1 (nuclear casein kinase and cyclin dependent kinase substrate 1)
- RPS23 (ribosomal protein S23)
- POLR2A (RNA polymerase II subunit A)
- EIF4G3 (eukaryotic translation initiation factor 4 gamma 3)
- PDIA3 (protein disulfide isomerase family A member 3)
- YAP1 (Yes1 associated transcriptional regulator)
- RPL31 (ribosomal protein L31)
- PDIA6 (protein disulfide isomerase family A member 6)
- RPL12 (ribosomal protein L12)
- ACTR2 (actin related protein 2)
- LOC102724023 (glutamine amidotransferase class 1 domain containing 3B)
- CTNNA1 (catenin alpha 1)
- TPM3 (tropomyosin 3)
- CSNK1A1 (casein kinase 1 alpha 1)
- P4HA1 (prolyl 4-hydroxylase subunit alpha 1)
- MACF1 (microtubule actin crosslinking factor 1)
- ANKRD17 (ankyrin repeat domain 17)
- DDIT3 (DNA damage inducible transcript 3)
- CUX1 (cut like homeobox 1)
- PCBP2 (poly(rC) binding protein 2)
